CPC012 MCF7 6H-BRD-K81795824-10.0
Homo sapiens, Enrichr library LINCS L1000 Chem Pert

Set type: genes differentially expressed after treatment with a drug or compound
Resource: https://clue.io/

Up-regulated or higher (95):
ABCA4, ADCY2, ADH5, AKT1, ALDOB, APC, APC2, APOE, ARID5B, ASGR2, ASMTL, ASPH, ATP11A, ATP6V1E1, B9D2, BBS4, BIRC2, BRAP, BTD, BZW1, C11orf71, C19orf53, CACNA1G, CARMIL1, CCDC59,
CCNB2, CD300A, CD3E, CDC40, CDC42EP1, CDK10, CDKN2D, CEP76, CLDN7, CNOT4, CNPPD1, CNPY2, COLGALT2, CPD, CTBP2, CTDSP2, CTDSPL, DCK, DLEC1, ECEL1, EDDM3B, ELOVL6, ERAL1, ESR1, FAIM,
FBXL12, FLJ42627, FOXC2, GADD45B, GHR, GINS1, GRN, GTF2H3, HDAC1, HEMK1, HNRNPA3, HS3ST3A1, IER3IP1, IFNA2, IFT122, JPT2, JUN, KIR2DS5, KIRREL1, NKAPD1, NOP14-AS1, NUP133, PAX4, PIP4K2C, PLCE1,
PPP1R17, PRCP, RAP1GAP, RFX5, RHOV, RNASET2, SH3BP5, SIRT3, SLC2A6, SMNDC1, STIMATE, TANK, TBC1D1, TCF12, TCP11L1, TLCD3A, TRIM13, UTP25, ZC3H7B, ZNF132

Down-regulated or lower (20):
- CTNNA1 (catenin alpha 1)
- CNIH1 (cornichon family member 1)
- AGRN (agrin)
- GRK3 (G protein-coupled receptor kinase 3)
- OXCT1 (3-oxoacid CoA-transferase 1)
- CHIC2 (cysteine rich hydrophobic domain 2)
- TEAD3 (TEA domain transcription factor 3)
- EGFR (epidermal growth factor receptor)
- GUCA2B (guanylate cyclase activator 2B)
- KARS1 (lysyl-tRNA synthetase 1)
- MYL9 (myosin light chain 9)
- BCAT1 (branched chain amino acid transaminase 1)
- HROB (homologous recombination factor with OB-fold)
- CLOCK (clock circadian regulator)
- EID1 (EP300 interacting inhibitor of differentiation 1)
- DAXX (death domain associated protein)
- RPN1 (ribophorin I)
- LSR (lipolysis stimulated lipoprotein receptor)
- TFDP1 (transcription factor Dp-1)
- SNTB2 (syntrophin beta 2)
